Set: Genes Changed By HSP90 Inhibitor In Quadriceps Of WT Mice GSE95602
Species: Mus musculus
Database: Enrichr library HDSigDB Mouse 2021
Study: GSE95602
Set type: gene signatures collected for Huntington's disease research
Resource: https://www.hdinhd.org/

Genes (124):
- Adgra2 (adhesion G protein-coupled receptor A2)
- Adgrg4 (adhesion G protein-coupled receptor G4)
- Ahsa1 (AHA1, activator of heat shock protein ATPase 1)
- Aldh3a2 (aldehyde dehydrogenase family 3, subfamily A2)
- Angpt4 (angiopoietin 4)
- Ankrd34a (ankyrin repeat domain 34A)
- Arhgap28 (Rho GTPase activating protein 28)
- Atad2 (ATPase family, AAA domain containing 2)
- Bag3 (BCL2-associated athanogene 3)
- Bfar (bifunctional apoptosis regulator)
- Bpifa2 (BPI fold containing family A, member 2)
- C1ql4 (complement component 1, q subcomponent-like 4)
- Cacybp (calcyclin binding protein)
- Ccdc117 (coiled-coil domain containing 117)
- Ccdc15 (coiled-coil domain containing 15)
- Ccr10 (C-C motif chemokine receptor 10)
- Cct3 (chaperonin containing TCP1 subunit 3)
- Cct6a (chaperonin containing TCP1 subunit 6A)
- Cct7 (chaperonin containing TCP1 subunit 7)
- Cdcp1 (CUB domain containing protein 1)
- Chordc1 (cysteine and histidine rich domain containing 1)
- Chrm4 (cholinergic receptor, muscarinic 4)
- Cndp1 (carnosine dipeptidase 1)
- Cnpy4 (canopy FGF signaling regulator 4)
- Ctr9 (CTR9 homolog, Paf1/RNA polymerase II complex component)
- Cybc1 (cytochrome b 245 chaperone 1)
- Dedd2 (death effector domain-containing DNA binding protein 2)
- Dennd5b (DENN domain containing 5B)
- Dgkk (diacylglycerol kinase kappa)
- Dlg2 (discs large MAGUK scaffold protein 2)
- Dlk2 (delta like non-canonical Notch ligand 2)
- Dll1 (delta like canonical Notch ligand 1)
- Dnaja1 (DnaJ heat shock protein family (Hsp40) member A1)
- Dnajb1 (DnaJ heat shock protein family (Hsp40) member B1)
- Dnajb4 (DnaJ heat shock protein family (Hsp40) member B4)
- Dsg2 (desmoglein 2)
- Dusp15 (dual specificity phosphatase-like 15)
- F7 (coagulation factor VII)
- Far2 (fatty acyl CoA reductase 2)
- Fgf23 (fibroblast growth factor 23)
- Fhod1 (formin homology 2 domain containing 1)
- Fkbp4 (FK506 binding protein 4)
- Fubp1 (far upstream element (FUSE) binding protein 1)
- Gabrb2 (gamma-aminobutyric acid type A receptor subunit beta 2)
- Gas1 (growth arrest specific 1)
- Gdf6 (growth differentiation factor 6)
- Gdpd4 (glycerophosphodiester phosphodiesterase domain containing 4)
- Gipr (gastric inhibitory polypeptide receptor)
- Gprasp1 (G protein-coupled receptor associated sorting protein 1)
- Gsc (goosecoid homeobox)
- Gzmm (granzyme M (lymphocyte met-ase 1))
- Heatr5a (HEAT repeat containing 5A)
- Herc4 (hect domain and RLD 4)
- Hmgn3 (high mobility group nucleosomal binding domain 3)
- Hmox1 (heme oxygenase 1)
- Hnf1a (HNF1 homeobox A)
- Hrk (harakiri, BCL2 interacting protein (contains only BH3 domain))
- Hsp90aa1 (heat shock protein 90, alpha (cytosolic), class A member 1)
- Hspa1a (heat shock protein family A (Hsp70) member 1A)
- Hspa1b (heat shock protein family A (Hsp70) member 1B)
- Hspa1l (heat shock protein 1-like)
- Hspa4l (heat shock protein 4 like)
- Hspb1 (heat shock protein family B (small) member 1)
- Hspd1 (heat shock protein 1 (chaperonin))
- Hspe1-rs1 (heat shock protein 1 (chaperonin 10), related sequence 1)
- Hsph1 (heat shock 105kDa/110kDa protein 1)
- Igdcc3 (immunoglobulin superfamily, DCC subclass, member 3)
- Il36b (interleukin 36B)
- Il5 (interleukin 5)
- Itgb2l (integrin beta 2-like)
- Jmjd6 (jumonji domain containing 6)
- Klhdc9 (kelch domain containing 9)
- Lin7b (lin-7 homolog B, crumbs cell polarity complex component)
- Lrat (lecithin-retinol acyltransferase (phosphatidylcholine-retinol-O-acyltransferase))
- Lrfn4 (leucine rich repeat and fibronectin type III domain containing 4)
- Mboat7 (membrane bound O-acyltransferase domain containing 7)
- Mest (mesoderm specific transcript)
- Mgat5b (mannoside acetylglucosaminyltransferase 5, isoenzyme B)
- Mrps6 (mitochondrial ribosomal protein S6)
- Myo1d (myosin ID)
- Nle1 (notchless homolog 1)
- Npas3 (neuronal PAS domain protein 3)
- Nppc (natriuretic peptide type C)
- Nrk (Nik related kinase)
- P4ha1 (procollagen-proline, 2-oxoglutarate 4-dioxygenase (proline 4-hydroxylase), alpha 1 polypeptide)
- Parp9 (poly (ADP-ribose) polymerase family, member 9)
- Phlda1 (pleckstrin homology like domain, family A, member 1)
- Phlda2 (pleckstrin homology like domain, family A, member 2)
- Plekhf2 (pleckstrin homology and FYVE domain containing 2)
- Plekho2 (pleckstrin homology domain containing O2)
- Plekhs1 (pleckstrin homology domain containing S1)
- Plod1 (procollagen-lysine, 2-oxoglutarate 5-dioxygenase 1)
- Polr3e (polymerase (RNA) III (DNA directed) polypeptide E)
- Ptbp1 (polypyrimidine tract binding protein 1)
- Ptges3 (prostaglandin E synthase 3)
- Rbm8a2 (RNA binding motif protein 8A2)
- Rpl36al (ribosomal protein L36A-like)
- Scamp3 (secretory carrier membrane protein 3)
- Serinc3 (serine incorporator 3)
- Serpinh1 (serine (or cysteine) peptidase inhibitor, clade H, member 1)
- Shf (Src homology 2 domain containing F)
- Slc29a3 (solute carrier family 29 (nucleoside transporters), member 3)
- Slc5a3 (solute carrier family 5 (inositol transporters), member 3)
- Snrnp25 (small nuclear ribonucleoprotein 25 (U11/U12))
- Sowaha (sosondowah ankyrin repeat domain family member A)
- Sphk2 (sphingosine kinase 2)
- St13 (suppression of tumorigenicity 13)
- Stip1 (stress-induced phosphoprotein 1)
- Swt1 (SWT1 RNA endoribonuclease homolog (S. cerevisiae))
- Tbx15 (T-box 15)
- Timp4 (tissue inhibitor of metalloproteinase 4)
- Tmed8 (transmembrane p24 trafficking protein 8)
- Tmem33 (transmembrane protein 33)
- Tmprss11e (transmembrane protease, serine 11e)
- Trib1 (tribbles pseudokinase 1)
- Trpv6 (transient receptor potential cation channel, subfamily V, member 6)
- Ubqln1 (ubiquilin 1)
- Umps (uridine monophosphate synthetase)
- Unc45b (unc-45 myosin chaperone B)
- Xk (X-linked Kx blood group antigen, Kell and VPS13A binding protein)
- Zbed3 (zinc finger, BED type containing 3)
- Zfand2a (zinc finger, AN1-type domain 2A)
- Zfp90 (zinc finger protein 90)
- Znfx1 (zinc finger, NFX1-type containing 1)
